Organism: Mus musculus
Source: Enrichr library RNAseq Automatic GEO Signatures Mouse
Set type: genes differentially expressed between conditions of a GEO RNA-seq study

Up-regulated or higher (249):
1110004F10Rik 1110038F14Rik 1110059G10Rik 2310033P09Rik Aarsd1 Acot1 Acp1 Actl6a Adamts6 Adrm1b Afg3l1 Ak6 Akt1s1 Ankrd49 Anp32e Apex1 Apoo Aqp4 Arpc3 AU019823 Bcl10 Bex4 Bhlhe22 Bmal1 Bmpr1a
Brca2 C130074G19Rik C1ql1 Cbfb Cbln3 Cbx3 Ccdc22 Ccdc77 Ccdc88c Cd9 Cdc123 Cdc34 Cdca7l Cdk2ap1 Cdk2ap1rt Cdk4 Cdkal1 Cebpz Cenpb Chaf1b Chchd1 Chic2 Chrnb4 Clic1 Clrn1
Clspn Cnot2 Commd1 Cops2 Cops3 Ctsz Cuedc2 D630036H23Rik Dbndd2 Dkc1 Dynlt1f E130114P18Rik Efhd1 Efl1 Egfl7 Eif3e Eln Endou Ercc4 Ercc8 Erdr1x Fabp5 Fabp7 Fam32a Fam43a
Fip1l1 Fis1 Fubp3 Gins1 Gm10052 Gm10132 Gm10240 Gm10600 Gm12751 Gm13237 Gm13301 Gm13370 Gm14667 Gm14681 Gm17081 GM20671 Gm21596 Gm2163 Gm4149 Gm5641 Gm5859 Gm6210 Gm7008 Gm9761 Gm9830
Gorab Gpcpd1 Gsap Gtpbp6 H2az1 H3f3a H3f3b HIST1H2AP Hmgn2 Hnrnpa1 Homer3 Hopx Ift74 Insig1 Isca2 Kcne5 Elk3 Kctd12b Lap3 Lta4h Ltv1 Lyar Mad1l1 Magoh Mastl
Mcm2 Metap2 Mettl15 Mfng Mis18a Mphosph10 Mpnd Mpst Msra mt-Co2 Mterf1a Mycl Naca Niban3 Nkain4 Nol7 Nsmce4a Nt5dc2 Ogfr Orc3 Pam16 Pbk Pcna Pdcd5-ps Pdcl
Pdgfrl Pin4-ps Pkdcc Pkn1 Plod1 Pmpcb Pnkp Pole3 Polr2f Ppib Ppid Ppie Prps1 Prr35 Psat1 Psenen Psma2 Psmb4 Psmc3 Psmc5 Rab3gap2 Rack1 Rars1 Rbm3 Rccd1
Rdh5 Recql Rex1bd Rfc3 Rnaseh2c Rnd2 Rnf145 Rngtt Rpl11 Rpl13a Rpl22l1 Rpl31 Rpl35a Rps11 Rps27 Rps4x Rps6 Rundc3a Sap18b Sar1a Scrg1 Sec13 Seh1l Sfrp1 Sgk1
Siah1a Ska3 Slc30a4 Slc35b1 Slc39a8 Smarca5 Smc6 Smndc1 Smtn Snhg16 Snrpa1 Snrpb Snrpb2 Snu13 Snw1 Snx12 Spcs3 Srsf3 Ssbp4 Stk32a Tars1 Tbc1d15 Tead2 Thoc6 Timm44
Tinf2 Tipin Tm2d2 Tmem178 Tmem69 Tmtc2 Tpt1 Tra2b Traf3ip3 Trmt9b Tsg101 Tspan31 Txlng Tyms Uba52rt Ubl4a Ung Urod Blm Wdr43 Xrcc6 Zbtb18 Zfp184 Zxdb

Down-regulated or lower (250):
Usp27x, Shroom2, Gm28437, Ubfd1, Plxna4, Cmip, Fam234a, Hoxa5, Plpp2, Fbxo41, Arhgap26, Glra3, Pbx4, Ston2, Slc9d1, Tacr3, Ppm1e, Lmo3, Dpysl5, Col11a2, Rims3, Sez6l2, Fat4, Nrg3, Sgip1,
Apba1, Dpysl2, Helz, Tln2, Celf6, Ppp1r1c, Dctd, Pde4a, Nhsl2, Pcdhga8, Chst1, Cbln2, Gm12918, Shisa3, Slit3, Camta2, Tenm1, Ncam2, Slc12a5, Arhgef3, Nfe2l1, Fgl1, Nectin1, Ahnak2, Mov10,
Tppp, Chst2, Lancl3, Igsf9b, Grem2, Atp6v1g2, Vangl1, Atp6v1b2, Tenm3, Thsd7a, Marchf9, Traf3ip2, Trim67, Ncan, Scn9a, Pcdh1, Slc36a1, Nat8l, Meis2, Gpr176, Nkain2, Osbpl5, Ptar1, Gm28661, Col1a1,
Plxna1, Tmem150c, Bsn, Mog, Pex5l, Fgf15, Cdh6, Cntnap5a, Slc7a14, Gm14176, Grin2b, Zfp189, Kif1a, Wsb2, Sh3pxd2a, Wdr7, Zcchc12, Gm3002, Dnajc6, Gm10163, Cdk14, Prrg3, Atp8a2, AW551984, Epha1,
Cbarp, Upf1, Slc24a3, Scn3b, Adamts9, Tmem170b, Parm1, Dcbld2, Alox8, D130043K22Rik, Ksr2, Gng4, Trpm4, Peg10, Top1mt, Map6, Gm14399, Kif26b, Pam16l, Sv2c, L1cam, Skil, Gm29216, Opcml, Zxda,
B4galt6, Ddhd1, Ank2, Ube2t, Map1b, Sncg, Cobl, Faap100, Ank1, Chd5, Slc1a2, FUT10, Maf, Gm38317, Zfhx4, Fgf18, Rit2, Shtn1, Scn4b, GM20499, Zfp648, Fam217b, Eaf2, Tmem163, Rc3h2,
Mapt, Stk32b, Tafa2, Dpysl3, Bend6, Raph1, Slc5a5, Zfp418, Thsd4, Mblac2, Saraf, Rasgrf2, Syn1, Ahi1, Napb, Hoxa3, Trim66, Marchf1, Nptx2, Kank4, Ret, Gfra1, Lrrc10b, Dlg4, Cadm1,
Thbs1, RP23-419K14.11, Gnal, Nynrin, Enc1, Baiap3, Rnf113a1, Gm14048, Gfpt1, 9330132A10Rik, Tenm2, Mboat7, Pde1a, Mtmr7, Asah1, Il10rb, Nsf, Hs3st2, Fat3, Celf5, Cdk5r2, Lrp1, Arfgef3, Caskin1, Vsnl1,
Cbx6, Ift70a2, B3galnt1, Gm11839, Sdk2, Gm10775, Cgref1, Gm14387, Dgkk, H2-T24, Tac1, Ablim3, Hecw1, Slc17a6, Add2, Lime1, Pclo, Trnp1, Cntn4, Micu3, Coro2a, Shank1, Ccnb2-ps, Samd4, Zdhhc8,
Map7d2, Trim9, Slc13a3, Hs3st4, Crip3, GM21967, Hectd4, Caly, Xxylt1, Vwa5b1, Bdnf, Dzip1, Alcam, Fzd9, Camk2a, Snx16, Smarce1-ps1, Jakmip1, Tmem59l, Spock1, Plbd2, Adam5, Negr1, Kcnb1, Bmper

Gene list: Snon Cerebellar Granule Precursors GSE120276 1
Study: GSE120276
